Organism: Homo sapiens
Source: Enrichr library LINCS L1000 Chem Pert Consensus Sigs
Set type: genes differentially expressed after treatment with a drug or compound
Resource: https://maayanlab.cloud/sigcom-lincs/#/Download

Up-regulated or higher (245):
RPIA, B9D1, PTP4A3, TAF9B, RAD23B, CAV1, SPARCL1, PDZK1, DNAJC9, MZT2A, EGLN3, MREG, DPY19L1, PFKP, TMEM126B, RBBP8, LRIG1, MRPL15, KRT8, WFDC2, BZW1, CD9, PDCD10, PRDX3, ALOX5,
CBR3, CCN1, PFN2, HMG20B, GEM, IRX5, HLA-C, CTBP2, HDGFL3, TGFBR2, HOXB6, CELSR1, LRP2, G6PD, TAGLN2, EREG, RGS1, CEACAM6, SUPT16H, NR2F1, LAPTM4B, TXNDC9, SLC75A1, FOXA1, PDE8B,
CAV2, PFKFB3, SMAD1, SRP9, POSTN, PTHLH, ACKR3, G0S2, PCLO, PGAM1, HOXB7, ADIPOQ, FOXD1, AMDHD2, B4GALT5, YWHAZ, STAB1, TYRP1, TMEM100, MALL, GPSM2, CRK, SRSF1, LYPLA1, TRIM16,
YWHAQ, GNG11, PDIA3, KITLG, CKB, RGCC, SPINK2, PTPN13, HLTF, NOTCH2, CD44, GSTT1, ZBTB16, SPP1, UCHL1, CPB1, ABCA3, VWF, ABCB1, TPSAB1, MGAT4B, NEBL, BHLHE41, SFTPB, CLDN7,
MYOF, ERG, LGALS3, TRIP13, DCBLD2, AREG, CPA3, IFIT1, TWIST1, MAOA, ARPC5, CXADR, PCDH9, RRP12, EFHC1, HMGB3, RBM47, KRT19, RND3, ATP6V1C1, NR0B1, PNMA1, GJA1, EMP1, TPSB2,
LMO3, ATF3, ESR1, IL13RA2, CDKN2A, ANXA2, CEP55, KRT18, PDAP1, PLCB1, FHL1, NRCAM, SNRPB, GABRE, BIK, ALDH3A1, GPX3, ITGB1BP1, PLIN1, CHEK1, CRYBG1, CD52, CCNB1, ABR, FZD6,
AP1S1, CIAO3, GOLM1, ANXA3, TSPAN12, FOSL1, MET, SLC2A3, AKR1C2, NETO2, NQO1, FOCAD, SMC2, TENT5A, UCP2, C5AR1, KCNJ16, AGR2, HEY1, CAST, CBX1, SERPINB2, CXCL8, CRIP2, TSKU,
RAD54B, SNX11, BEX1, HMOX1, NR1H2, IFT57, MLF1, MYO5C, EIF5, IL1R1, AZU1, POPDC3, ANXA5, MYC, FABP4, GPM6A, S100A10, CENPX, TPBG, CKS1B, SDC4, UBE2E3, NRIP3, RHOBTB3, AKR1C1,
ESRP1, AUTS2, GALNT7, MUC16, MMP3, CCNA2, MS4A3, RIN2, MYB, SORD, MAP7, GCLM, MMP10, SYBU, ASPH, SCARB2, TIMP4, ECM1, POLE2, HLA-B, DACH1, TKT, TSPAN13, PON2, EHD4,
GPD2, TNIP1, NAT1, CAPN2, JAG1, RHOC, MRTFB, ANGPT2, PARP2, TPD52, OSBPL11, ACP6, PDK4, UGT2B28, LPL, AKR1C3, CDCA4, THBS1, GRK2, CTSG

Down-regulated or lower (244):
HERPUD1 NFAT5 SIDT2 LY86 LXN OLFML3 TXNIP RAB40B EFEMP2 HLA-DQA1 OSBPL3 AOX1 ZDHHC7 SERPINB9 LYZ SERPINE2 TGFBR3 STOM PLXND1 TMEM176B CSRP1 SEPHS2 NPIPA1 S100A8 ZNF419
BBX PIEZO2 POLR1D RPS27L CDK14 IGFBP5 ZNF264 DRAM1 MICAL1 ZNF217 CD3E LCK SUCO STXBP1 COX7A1 P2RY13 ATP10A HECA PNMA8A SNAI2 TRIB2 PDLIM3 SFRP1 GK CYP51A1
DNM1L AVIL FAXDC2 TGFBI GREM1 DDIT3 DLK1 FAM171A1 SLC46A3 CDKN1C KANK1 SERPINF1 LYPD3 ZNF587 AKR7A2 THBS2 PYCARD ID4 SPON2 PLA2G2A PLCL1 DNAJB6 SLC6A14 IRF1 DEPTOR
GPX7 ANKRD27 ALDOB PIEZO1 ZNF329 SULT1C2 CAPN6 LPAR6 ITGB2 HMGCS1 RCBTB2 CDIPT TMEM158 STAR PLAAT4 ADA GZMA MT1H DHRS2 CFB CCNG1 ANXA10 CST1 GLRX PRAME
ABCA8 FAM8A1 TBC1D4 PRP4K MAN1C1 IFITM3 CHST2 GREB1 NDUFA3 TFF1 ENTPD4 SERPINA3 PEG3 VKORC1 GPRASP1 PLBD1 PSAT1 PSCA SST GATM QPRT TIMM9 SLC7A8 RGS4 NR2F2
GOLGA8H ITIH2 GCH1 RHBDF1 PTGIS MT1E NID2 GABARAPL1 GIMAP5 CEMIP TFPI GPM6B NANOG CCR5 FYB1 PDZK1IP1 PEBP1 DOK5 LCN2 NKG7 SLAMF7 DNAJA3 TUBA1A TSPAN31 PIPOX
MSRB2 ZNF117 GDF15 INHBA LITAF DDIT4 CAPN3 FKBP11 ACAT2 DCN PCK2 COL16A1 ALDH2 KCNN4 KRT23 RARRES1 SEC24A INSIG1 CSAD PLEKHA5 PRKCA ZNF134 ENC1 SHMT2 GAS1
RBP1 PLXNC1 ARHGAP6 ZCCHC8 MT1G CTSH RECK TARP IFITM2 DSE TMEM176A C2 SERPINB6 EIF5A ZNF274 FKBP1B WDR7 EPHA3 CPQ CLDN10 FGL2 AKR7A3 NDUFA1 ADCY9 CHI3L1
TRIM22 HOXC6 CASP10 IKZF1 IPO13 TGM2 SOD2 ZNF586 CYP27B1 OLFML1 ZNF551 AMIGO2 ELF5 TMT1A ABL1 VAMP1 PSTPIP2 DACT1 NDN OS9 IL32 ITK KLF2 VSNL1 GZMK
RPS4Y1 CXCL12 IFITM1 MEIS2 C3 PRRG1 CHI3L2 LAT2 OSBPL8 ZNF331 CLTB OPN3 CCR2 ASS1 HERC1 PRSS8 VCAM1 RAP1GAP2 SAT1

Gene list: KU-C103884
